Organism: Homo sapiens
Source: Harmonizome dataset LINCS L1000 CMAP Signatures of Differentially Expressed Genes for Small Molecules
Set type: small molecule perturbation
Association: gene-small molecule associations by differential expression of gene following small molecule perturbation
Measurement: gene expression by L1000 assay

Increased expression (33):
- HMGCS1 (3-hydroxy-3-methylglutaryl-CoA synthase 1)
- MSMO1 (methylsterol monooxygenase 1)
- NIBAN1 (niban apoptosis regulator 1)
- DNAJB1 (DnaJ heat shock protein family (Hsp40) member B1)
- ZNF586 (zinc finger protein 586)
- UGDH (UDP-glucose 6-dehydrogenase)
- KDM3A (lysine demethylase 3A)
- 1060P11.3
- BHLHE40 (basic helix-loop-helix family member e40)
- SERPINA3 (serpin family A member 3)
- KRT23 (keratin 23)
- IL6ST (interleukin 6 cytokine family signal transducer)
- PLIN2 (perilipin 2)
- STC2 (stanniocalcin 2)
- JUN (Jun proto-oncogene, AP-1 transcription factor subunit)
- ZFP36 (ZFP36 zinc finger CCCH-type)
- MEIS2 (Meis homeobox 2)
- TXNRD1 (thioredoxin reductase 1)
- DDIT3 (DNA damage inducible transcript 3)
- ADM (adrenomedullin)
- CDKN1A (cyclin dependent kinase inhibitor 1A)
- HSPH1 (heat shock protein family H (Hsp110) member 1)
- HSPA1A (heat shock protein family A (Hsp70) member 1A)
- PPP1R15A (protein phosphatase 1 regulatory subunit 15A)
- CSRP1 (cysteine and glycine rich protein 1)
- HMOX1 (heme oxygenase 1)
- HLA-DQA1 (major histocompatibility complex, class II, DQ alpha 1)
- DDIT4 (DNA damage inducible transcript 4)
- STK10 (serine/threonine kinase 10)
- INSIG1 (insulin induced gene 1)
- HSPA6 (heat shock protein family A (Hsp70) member 6)
- JMJD6 (jumonji domain containing 6, arginine demethylase and lysine hydroxylase)
- ANXA10 (annexin A10)

Decreased expression (26):
ACSL1, AGR2, ALDH1A2, APOD, B3GNT1, BASP1, CCN1, ENPP4, ERBB2, GLRX, GRB14, HOXB6, KRT18, LAMB1, MAOA, NAT1, PSD3, RGS13, RPL27A, RPL38, RPS11, STUB1, TNNC1, TNNT1, TOP2A,
TSC22D1

Set: BRD-A37735495_2-[(chloroacetyl)(4-fluorophenyl)amino]-N-cyclohexyl-2-pyridin-3-ylacetamide_VCAP_6.0_h_10.0_um
